BB-73-ZW70_0.1uM
Homo sapiens, Harmonizome dataset NIBR DRUG-seq U2OS MoA Box Gene Expression Profiles

Dose=0.1uM (Novartis)

Set type: drug perturbation
Association: gene-drug perturbation associations by differential expression of gene following drug perturbation
Measurement: gene expression by RNA-seq

Increased expression (37):
SNRPD2, RPLP2, PSMB3, LGALS1, FAU, ATP5MF, RPS9, PSMB6, S100A11, NDUFC2, TMEM258, NDUFA11, LSM7, SNU13, BLVRB, NME1, DMAC1, RPLP1, IFITM3, NDUFB11, JPT1, RPL10A, PFDN5, ECI1, TIMM10,
RPL30, RPS16, DPM3, PFDN2, RPL5, RPL11, ROMO1, ANAPC11, RPS11, NAA38, NDUFS7, ZNF90

Decreased expression (6):
- ACTG1 (actin gamma 1)
- HLA-B (major histocompatibility complex, class I, B)
- PCBP1 (poly(rC) binding protein 1)
- HNRNPA2B1 (heterogeneous nuclear ribonucleoprotein A2/B1)
- NDN (necdin, MAGE family member)
- SCPEP1 (serine carboxypeptidase 1)
